AK040027 experiment 19
Mus musculus, LncRNA2Target, expression changes after lncRNA knockdown or overexpression

Genes that go up (440):
Abracl, Aprt, Pakap, Tcfl5, Fzd2, Drc4, LOC100861722, Ddit4l, Acta2, Samd4, Mylk, Fkbp10, Bdnf, Hmga2, Jam3, Ctss, Galns, Sytl2, Herpud1, Pdlim2, Cyp1b1, Rflnb, Rai14, Pls3, Anxa3,
Emp1, Klf2, Thy1, Smarcd3, Klf4, Col16a1, Crim1, Arhgef5, Ncam1, Wnt5a, Scel, Farp1, Serpina3g, Plac8, Kcnn2, Fosl1, Fbln5, Myof, Aebp1, Slc7a3, Palld, Ms4a7, Trac, Maff, Wnt10a,
Itgb1, Otof, Gadd45g, 2010204K13Rik, Fn1, Cd9, Basp1, Prkar1b, Ccn4, Fmod, Cltb, Slitrk1, 5730408K05Rik, Igfbp2, Bag2, Bcat1, Mfap4, Sertad1, Shmt2, Acvrl1, Mcub, Rasl12, Tnfaip2, Sfxn3, Avpr1a,
Cryab, Smoc2, Mpp2, Vasn, Snord22, Itpr3, C130036L24Rik, Ecel1, Csgalnact1, Dysf, Steap1, Flnb, Gng10, Myo1d, Pdpn, Ggta1, Tes, Ms4a10, Rec8, Timp1, Sfrp1, Mgp, Nek6, AU021092, Sorbs3,
Cnn2, Tubb6, Klk1b24, Pappa, Hhatl, Capg, Rttn, Ddit3, Fbn1, Ca6, Rasl11b, Selenoh, Gabrb1, Loxl3, Slc25a24, A2m, Cds2, Inhbb, Pmepa1, Ccl7, Crlf1, Maoa, Htra2, Ripk3, Csrp2,
Ptger4, Pdzrn3, Aqp1, Hsd17b1, Rsu1, Pck2, Nars1, Kctd5, Guca2b, Cnn1, Mfap5, Cbr3, Sh3bgrl3, Grb14, F2r, Tnc, Cap2, Tead2, Plcb4, Rnf157, Tspan2, Runx1, Rcn1, Atp1b1, Tmem37,
Man2b2, Ccn5, Emd, Flna, Ubd, Hes1, Cyp2e1, Glipr2, Acta1, Pdlim5, Lima1, Ackr1, Slc1a4, Ptrh1, Cdh3, Angptl7, Pcsk1n, Cda, Lmna, Cox6a2, Plekho2, Ccn3, Ccn2, Cavin3, Ephb3,
Fez2, Emp2, Bgn, Cnn3, Rad1, Tpm1, Sytl1, Thbs1, Gm6607, Fgf7, Itga5, Nedd9, Cgref1, Akap12, Rab3il1, Axl, Sphk1, Reg1, Mustn1, Guca1b, Lrrk1, Pdcl3, Krtap1-5, Bok, Ptx3,
Vash2, Bcl10, Tsc22d1, Ngf, Sh3bgr, Cd19, Armcx2, Fscn1, Fblim1, Gpx1, F3, Crip1, Slc20a1, Ccrl2, Trib3, Tpm2, Phldb2, Fes, Gadd45b, Polm, Cxcl17, H19, Dpysl3, Gmfg-ps, Foxc2,
Actn4, Plec, Ndrg4, Efemp2, Dok1, Tmco6, Pdgfa, Hbegf, Fkbp11, Niban1, Cd59a, Speer3, Has2, Slc7a11, Nkd1, H2bc22, Mmp17, Rcn3, Rrm2, Myh11, Niban2, Enpp1, Tgfb1i1, Cxcl5, Syn3,
Cox6b2, Myh9, Bmp4, Ajuba, Sumo3, Marcksl1, Ada, Unc5b, Gnat2, Speer4f1, Grem1, Cacna1a, Rassf1, Il1rn, Nkd2, Prss23, Dbn1, Bex3, Tpm4, Ccl8, Vamp5, Gjc1, Glis2, Ereg, Aopep,
Tfec, Plaur, Nrtn, Dok4, Zfp239, Ptgis, Smad7, Cd44, Galnt16, Timp3, Asns, Nprl3, Defb15, Inpp1, Nox4, Sars2, Wsb1, Ripor2, Tceal9, Iqgap1, Pdgfrb, Wdr1, Itgav, Col12a1, Tnmd,
Tcl1b3, Maged2, Slc39a14, Klf7, Tmsb4x, Smim3, Mafk, Cxcl14, Ryk, Col8a1, Ezr, Cdc42ep3, Krtap3-1, Ptprz1, Rgs4, Ankrd1, Slc6a17, Il1r1, Fhl2, Tubb3, Hspb7, Adam19, Chac1, Dhx57, Vangl2,
Plpp1, Hs2st1, Inhba, Frmd6, Skil, Tnfrsf12a, Pdia5, Pdlim7, Ramp1, Crabp2, Myom1, Sgca, Actn1, Fgf18, Nqo1, Ces1c, Csrp1, Osmr, Epb41l3, Serpine1, Icam1, Id3, Slc2a10, Tgfb3, Tspan4,
Lims2, Lsp1, Rab29, Eef1a2, Bmp10, Snhg8, Spats2l, Fermt2, 1700018B24Rik, Lasp1, Grem2, Vax2, Lyz2, Trim16, Ccdc102a, Fstl3, Polk, Kcne4, Pacsin3, Pmaip1, Arhgdig, Dact1, Pea15a, Ctla2a, Fez1,
Col14a1, Tubg2, Ltbp2, Bmp1, Ror2, Krt19, Jdp2, Rcn2, Csf1, Myl9, Efnb2, Abca8b, Sprr2k, Rerg, Tmeff1, Cyb5r1, Ccl11, Rnf128, Msn, Hif1a, Igkv12-46, Reg3g, Cemip, Fbln2, Dstn,
Tagln, Atp1a1, Rin1, Zyx, Cck, Zdhhc14, Selenom, Lrp2, Hs6st2, Cntnap4, Neat1, Mdk, Vcl, Gdf15, Camk2g, Tagln2, Slco3a1, Arhgef25, Cald1, C920021L13Rik, Pole2, Crlf2, Cd8b1, Plk2, Slco2a1,
Tsks, Ppp1r14a, Cyp26a1, Cyba, Lmcd1, Glipr1, Slc16a11, Actg2, Pdlim1, Slc1a6, Magea4, Tln1, Abi3bp, Sdc3, Spry1

Genes that go down (509):
Coq6 Vipas39 Nrp2 Mmd Isca2 Ago2 Ppargc1a Sorl1 Brca1 Plekhh3 Acadvl Stard7 Sfxn1 Slc4a4 Abhd15 Pcca Sult1a1 Afg1l Pafah2 Ghr Cpt2 Pigq Slc25a35 Mknk2 Pex11a
Tgm2 Mrpl46 Bcl2l13 Mpdu1 Ehhadh Opa1 Isyna1 Serhl Dnaaf5 Pxmp4 Cxcl16 Isoc1 Idh3b Tle1 Kdm5a Crat Acad11 Popdc3 Pex13 Mrpl47 N4bp2l1 Aspa Cd99l2 Islr Cd36
Eomes Klf9 Ighm Slc40a1 S100b Peg3 Glud1 Gnai1 Fgf10 Egln3 Ndufa6 Pank1 Pradc1 Agpat3 Alas1 Ubxn2b Tmigd1 Acss2 Nudt7 Rbp4 Dcaf11 Plbd1 Cflar Rtn3 Sesn1
Cyp4b1 Paqr4 Omt2a Tusc2 Ogn Arxes1 Slc25a51 Fuom Rdh12 Pten Bcar3 Hsd17b11 Pfkfb1 Dlat Ggt5 Wnk4 Ca5b Gria3 Ndufaf1 Rilpl2 Tfrc Stat5a Atpaf2 Mcrip2 Slc25a20
Marc2 Steap4 Dipk1b Tbc1d13 Ak2 Sbk1 Mapk6 Osbpl11 Ginm1 Septin9 Igf1 Tinag Fbxo8 Iigp1 Qdpr Pik3r1 Ing4 Stx18 Ahcyl2 Paqr7 Plin5 Grhpr Bag4 Rbm47 Letmd1
Diaph2 Ear1 Etfbkmt Pcmtd1 Gucy1b1 Hmox1 Itpk1 Mettl18 Lbp Acat2 Plin4 Dera Gpd1 Pnpla8 Mydgf Timm44 Zfp36 Mlx Zbtb7a Hycc2 Zfp42 Heph Cib2 Ear2 Hibch
Aldh1l1 Retn Spryd4 Prkrip1 Abcb7 Eci1 Narf Emc9 Eci2 Endog Ints6 Acox1 Bcl2l10 Pla2g12a Cd151 Nampt Tgoln1 Hsd17b12 Nabp1 Abhd5 Etfdh Mlxipl Apmap Natd1 Rora
Aox1 Dnajc15 Mrps23 Cdo1 Sh2b2 Hmgn5 Plin2 Orm1 Osbpl1a Lactb Acsl1 Spon2 Dusp22 Csad Tmem140 Gstz1 Pnpla2 Mccc1 Timm50 Coq9 Dhcr7 Gucd1 Pgm2 Egr1 Selenbp1
Mmd2 Reep6 Acer2 Oplah Olr1 Cyrib Lum Pdcd4 Abca1 Ppcs Afg3l2 Krt36 Gsn C9orf72 Slc25a44 Noct Decr1 Slc22a23 Pla2g6 Hsdl2 Bckdha Fam117a Mkks Pla1a Cyp4a10
Pla2g15 Glrx Hopx Hnmt Gda Ptges Ccdc71l Hnrnpc Cisd1 Tmx1 Mrpl34 Spag1 Ap1g1 Ppp1r1a Pnkd Pcx Cdip1 Prdx3 Tmem120b Creld1 Lpin1 Ptprd Baz2b Etfrf1 Tiparp
Kif21a Htra1 Kpna1 Arl4a Fah AW112010 Anapc16 Stat1 Akt2 Pex3 Mrap Slc2a4 Btd Syn2 Acaa1b Naa40 Agt Ube4a Ppp2r1b Itih5 Mndal Nr1h3 Slf1 Tmem135 Ppif
Cav2 Bbln Scara5 Adig Cox19 Acacb Nipsnap1 Cfd Adtrp St3gal6 Hibadh Fastkd5 Tnrc6b Gbp2 Ldhb Tmt1b Cmbl Atp8a1 Chm Lsm1 Mrpl38 Abat Tdo2 Mgll Msra
Pdhb Chchd3 Smim48 Jmjd8 Foxo1 Plod2 Gale Hadh G3bp2 Mgst3 Mrpl55 Elovl4 Ell Ifi27l2a Resf1 Mtfp1 Ppargc1b Dhrs3 Vldlr 2310061I04Rik Zfp91 Slc31a1 Cyp51 Flad1 LOC100861853
Nrg4 St3gal1 Ly6h Fzd4 Lgals4 Tmt1a Sp1 Adamts15 Atp1a2 Dennd2d Gdap10 Egr2 H3c15 Thrsp Acot5 Ermp1 Alg9 Mmachc Miga2 Tefm Atl2 Cmc2 Mul1 Mrpl12 Tmem243
Ap5m1 Lcn2 Chp1 Gk Pdpk1 Aldh1a7 Ell2 Prxl2a Mfsd8 Bckdhb Nnmt Adh1 Pgap2 Pon2 Adipoq Mrrf Atp7a Cdkn2a Tmcc3 Clpb Unc119 Ca13 Lipe Atxn7l1 Bscl2
Itpka Pepd Atp8b3 Ech1 Npy2r Larp1b Ggps1 Slc44a3 Mrpl44 Gbp7 Cdkl2 Abcd2 Lonp2 Cluh Acaa2 Trf Sparcl1 Retnla Mc2r Dmrt2 Mfn2 Vgll4 Aldh6a1 Wipi1 Dmxl1
Mvd Oxnad1 Ndufaf4 Kyat3 Hsd17b4 Fastkd1 Elovl3 Ca2 Mrps5 Cd164 Cd34 Ccl25 Coq3 Itga6 Idh3a Tnfaip8 Aqp7 Nme3 Abcg1 Dgat1 Ldb2 Cldn1 Cyb5b Ebf2 Fmo2
Bkgd Ptges2 Lss Pmvk Matn2 Rpia Popdc1 Klb Nid2 Dbt Parm1 Gpt Phtf2 Vwa8 Echdc1 Mrps22 Pim3 Nmnat1 Slc25a26 Osgin2 Rab40b Pex19 Pex16 Enpep Pdss1
Atg4d Chchd4 Lman2 Cnnm2 Tmed5 Cavin2 Glul Fmc1 Ddhd2 Acp5 Ormdl3 Lyrm1 Txnip Itga7 Lpgat1 Washc2 Kdm7a Me1 Rmdn3 Tenm4 Adhfe1 Sox18 Ophn1 Dolk Cxcl13
Mtres1 Sc5d Psma1 Casp3 Rin2 Cd1d1 Tlcd1 Cwf19l1 Tmem53 Apoc3 Slc16a1 Fktn Cxcl10 Tspan14 C3 Tab3 Retsat Cidec Sort1 Sowahc Chpt1 Tmem45b Fahd1 Dhrs7b Ppara
Gprc5b Rfc1 Coq5 Ces1d Fos Mcee Bcat2 Pank3 Dusp18
